Gene set: DHH
Species: Homo sapiens
Database: Harmonizome dataset LINCS L1000 CMAP CRISPR Knockout Consensus Signatures
Description: desert hedgehog. This gene encodes a member of the hedgehog family. The hedgehog gene family encodes signaling molecules that play an important role in regulating morphogenesis. This protein is predicted to be made as a precursor that is autocatalytically cleaved; the N-terminal portion is soluble and contains the signalling activity while the C-terminal portion is involved in precursor processing. More importantly, the C-terminal product covalently attaches a cholesterol moiety to the N-terminal product, restricting the N-terminal product to the cell surface and preventing it from freely diffusing throughout the organism. Defects in this protein have been associated with partial gonadal dysgenesis (PGD) accompanied by minifascicular polyneuropathy. This protein may be involved in both male gonadal differentiation and perineurial development. [provided by RefSeq, May 2010] (NCBI Entrez Gene Database, 50846)
Link: https://ncbi.nlm.nih.gov/gene/50846
Set type: gene perturbation
Association: gene-gene associations by differential expression of gene A following perturbation of gene B
Measurement: gene expression by L1000 assay

Increased expression (250):
CADM1, RTN2, MT1E, MBOAT7, CXCL13, CHAC1, MT1F, MT1G, SLC38A1, HSPH1, LSM5, GOLGA8A, MT1X, MYBPC1, IGF2BP3, CA2, SDC4, IL6, SGK1, MICAL2, EEF1A2, IL6R, PLD3, GAS6, BRD4,
IRS2, ATP6V1D, MT1M, MT1H, DLK1, PRPS2, MT1HL1, FGFR2, GNG11, RNF6, ZNF91, TNFRSF10B, NNMT, ZBTB18, ELAPOR1, H2BC12, TNNI2, DSE, EGR3, FADS3, ADAM9, ARMCX2, STC2, THY1, ATP2B1,
PPFIA1, UPP1, SLC19A2, MIR22HG, HIC2, COL4A2, WSB1, POU2AF1, NUP58, CCK, KLF10, TNNT1, ABL1, MXRA7, PLK2, WASL, TXNDC9, SPON2, GNAI1, PFDN4, NPTX2, DNAJA3, ELF4, ZMYM2, LTBP2,
YTHDF1, SFRP1, SLC30A1, ABCC4, TICAM1, HTATIP2, NEAT1, USP13, FTH1, ASRGL1, SHC1, PHTF2, GBA1LP, SLC7A8, DDAH1, RBM47, DHRS2, ACTA1, TMT1A, EFHD1, TAX1BP3, GNA11, TMEM131, TNNC2, SLC26A3,
SST, CRISPLD2, PDLIM4, IL1R1, AKR1B1, CCT6A, MAGEA3, HGS, KRT7, ANXA4, AMPD2, TSC22D2, SH3BP4, NAXD, UBE2S, ASS1, SOCS1, IER5, NLRP2, CTSA, GLA, PEG10, FKBP9, GPNMB, MET,
PIK3CD, PUF60, RAMP1, BANK1, SLC25A46, GPX1, CEBPB, GARS1, CKM, SCUBE2, WDR13, STAT3, POLDIP2, ERGIC3, CD40, TRIM8, PENK, PCLO, PDPK1, LY96, PDE4A, SLC39A14, KLHL41, AKAP8L, EFR3A,
ATP6V0A1, IGHMBP2, CLCN7, MAN2A1, FGFR1, ARHGEF7, LOXL2, CEP170B, CXCL2, ALCAM, ENPP1, TSPAN4, OPLAH, FUCA1, RABEP2, GSTP1, NSMF, PHLDA2, PLXNB2, FBN1, POPDC3, SIK1, IRS1, PRKCSH, NFE2L1,
WBP1L, LIF, LRCH4, MICU2, MVP, COQ10B, AGRN, ATG2A, CYBRD1, PID1, GLS, PI4KA, VAMP1, CHN2, TST, CDKN1A, INTS6, CCNL2, RRP12, SLC67A1, MT2A, DGKZ, AKR7A2, SEMA3C, LMNA,
ACSL1, MYH2, ADRM1, PDP1, SDCBP, ANKRD28, CAPG, PON2, PDE8A, CCND1, SIK3, SMARCD3, RUNX3, SIDT2, SPATA2L, SNAP29, P2RY14, NFIC, INHBE, NFKBIB, STK25, GSN, RNPS1, HGD, BIRC2,
PDE2A, SNRNP70, MYL2, MGRN1, GPATCH2, PLEC, TSPYL5, STAMBP, CHMP6, NECAB3, GAB2, CAMTA2, NCKAP1, UCP2, NARS1, THBS3, MAST2, TNNT3, DUSP7, COL5A1, DNM1L, ERBIN, TRIM28, MED15, RTL8C

Decreased expression (250):
S100A8, S100A9, CSTA, MAP7, SSBP2, CEACAM6, AQP3, CEACAM5, LGALS13, TCN1, KRT6A, DCHS1, GNAS, KRT13, LCN2, SPRR1B, SPRR3, ID4, S100A7, PI3, MAL, ALOX5AP, CD14, CHI3L1, HOPX,
ALDH3A2, LEF1, ALDH3A1, S100A2, PITX1, SERPINB3, LTA4H, SERPINB5, CYB5A, S100P, FABP4, IFI44L, ALDH1A3, LTBP1, LTF, ARHGDIB, IGLL1, PLAT, TUBB2B, TMEM45A, LY6D, S100A12, EFEMP1, LCP1, SCNN1A,
FERMT1, CA12, UBE2L6, KRT6B, GATM, FCGBP, SERPINB4, DHFR, CALML3, TMEM255A, SORBS1, NEBL, SLPI, KRT15, NQO2, USP6NL, FABP5, TIMP3, ANP32A, SNCA, SERPINB6, SLC27A2, NR2F1, CEACAM1, EMP2,
HBB, S100B, GUSBP3, FGFBP1, RHCG, ANKS1B, KRT5, TM4SF1, S100A14, KANK1, SCD, AEBP1, LYZ, CRABP2, FMO2, LAMA4, FAR2, IL1RN, PRKCA, PMP2, AUTS2, BMP7, PLBD1, AHNAK2, TLR4,
RAB25, RARRES1, CST7, KRT19, SPINK5, DHRS3, TMPRSS11E, ABLIM1, OAS3, GPATCH8, CXCL12, OLR1, IL2RG, CPA3, C5AR1, AGR2, PRF1, CLEC5A, PSCA, F2R, SCEL, TMPRSS4, BHLHE41, HOXB2, SPRR1A,
OAS1, MALL, CD8A, KLK6, BPHL, SLC7A7, SPOCK2, SLC39A8, RBBP4, TGFBR3, RTN1, ADIRF, TYROBP, CETN2, ANXA1, IVL, ADH1B, RCAN1, CYBB, MAP3K5, ADORA2B, SCD5, CYP39A1, TMED10, IFIT1,
DSG3, COXFA4L2, GIMAP4, IFITM1, CLCA4, STON1, IVNS1ABP, SORL1, TRIM29, MEOX2, GPX2, NDRG1, HPGD, PODXL, SERPINB1, EPB41L4B, MANSC1, FCN1, GBP1, PRRG4, ERBB3, SPRY1, STK38L, PCSK1, NCK1,
ARHGAP15, PTPRZ1, GPX3, OAS2, CDH3, ADD3, RAPGEF5, SOX11, ADGRG6, TRIM14, ERAP2, MEIS2, PRTN3, INAVA, IFI44, MECOM, CANX, TRIM16, DHRS7, HLA-DQA1, HCLS1, PLN, BBOX1, DLD, PECR,
CD1A, PSMD10, CST1, ELANE, PLSCR4, GLCE, CXADR, NVL, OR7E14P, ACSL5, SERPINB2, CNOT8, SMAGP, CAPRIN1, MIA, FCGR2A, ATP2C2, PON3, ALDH5A1, LCK, LAMP3, RPA2, F3, INSM1, CRISP3,
HOXA5, TDP1, ANG, NHP2, SLC5A6, CEMIP, MARCKSL1, FAM171A1, CLC, PDGFRA, PTCH1, ID3, PDZD2, ATP10B, ID1, COLEC12, ITGA4, VSIG4, CLTB, EHBP1, ADAM28, ESRP1, PGD, IFI16, PTBP3
